3hr gefitinib
Rattus norvegicus, Enrichr library TG GATES 2020

Set type: genes differentially expressed in rat or human cells and tissues after a compound
Resource: https://toxico.nibiohn.go.jp/english/

Genes (131):
Abca1, Acat2, Acer2, Acsm3, Acss2, Alas1, Ampd2, Anks4b, Armcx1, Aspm, Bambi, Bmp4, Bub1, Ccna2, Ccnb1, Ccnb2, Cd86, Cdc20, Cdkl5, Cdkn1a, Cenpk, Cenpw, Cln8, Cpt1a, Cux1,
Cxcl1, Cxcl10, Cxcl9, Ddit3, Dipk2a, Dusp1, Edil3, Eeig2, Egr1, Eif4ebp3, Etfbkmt, Eva1a, Fancd2, Fkbp5, Flcn, Fmo3, Fnip1, Gadd45b, Got1, Gpd2, Gpr146, Gpt, H2-q7-ps1, Herpud1, Hes1,
Hmgcr, Hmgcs1, Hmmr, Hmox1, Hsd17b7, Id1, Il6r, Inhba, Insig1, Irf2bp2, Itsn2, Junb, Kif20b, Kif23, Klf10, Klf2, Lama3, Cdk1, Ldhb, Lmo7, LOC100910558, Lpin1, Ltbp1, Lypd8l1, Map4k4,
Mest, Mical3, Msmo1, Mt2, Mtmr7, Mvd, Myc, Nampt, Nek6, Nfyb, Nnmt, Nr1d1, Nr1d2, Nr5a2, Nusap1, Onecut2, Pard3, Pdpk1, Pdzrn3, Per2, Phlda3, Pla2g12a, Prc1, Ptprj, R3hdm2,
Racgap1, Rapgef5, Rarb, Rprm, Rps24, RPS4L, RT1-CE5, Sbk1, Sds, Sesn1, Ska1, Slc10a2, Slc34a2, Smtnl2, Sqle, Srsf10, Stac3, Stard4, Tacc3, Taf11l1, Tcf7l1, Thoc5, Tom1l2, Tuba4a, Uhrf1,
Wwc1, Zbtb4, Zeb2, Zfp367, Zfp385b, Zhx2
